Organism: Homo sapiens
Source: Enrichr library LINCS L1000 Chem Pert
Set type: genes differentially expressed after treatment with a drug or compound
Resource: https://clue.io/

Up-regulated or higher (65):
AAGAB, AASS, ADM, AKT3, ALDH3A1, ALDOB, AMZ2, ANKRD12, AP1S1, ARID4B, ARL4C, ATF7IP2, ATP2A3, AURKA, BAG4, C6orf62, CACNA1I, CACYBP, CALY, CCR3, CD81, CDHR1, CDK10, CEP57, CEP76,
CFAP68, CLN3, COMMD8, COQ8A, CRB1, CRTC3, CRY2, CTRL, CYP3A7, DDR1, DTL, DTNA, EDEM3, EGOT, ELAC1, EP300, ERLIN1, FAS, FN1, HEMK1, IGKC, LGALS4, LOXL1, LYRM1, MAP2K2,
MARCKS, MTMR7, NCR3, OR7C1, PKP3, PNMA2, PTK2B, PTMA, PWP1, RPP38, SH3BP5, SMNDC1, SPACA9, SYNGR3, TBC1D1

Down-regulated or lower (42):
- DYNLT3 (dynein light chain Tctex-type 3)
- EGFR (epidermal growth factor receptor)
- GM2A (ganglioside GM2 activator)
- PIK3R3 (phosphoinositide-3-kinase regulatory subunit 3)
- ADCK2 (aarF domain containing kinase 2)
- PRUNE1 (prune exopolyphosphatase 1)
- NOP14-AS1 (NOP14 antisense RNA 1)
- ZNF783 (zinc finger protein 783)
- GNPAT (glyceronephosphate O-acyltransferase)
- ZNHIT2 (zinc finger HIT-type containing 2)
- LRP10 (LDL receptor related protein 10)
- EEF1A1 (eukaryotic translation elongation factor 1 alpha 1)
- CCL18 (C-C motif chemokine ligand 18)
- ZYX (zyxin)
- ZXDC (ZXD family zinc finger C)
- CLBA1 (clathrin binding box of aftiphilin containing 1)
- PLEKHH3 (pleckstrin homology, MyTH4 and FERM domain containing H3)
- AP3S2 (adaptor related protein complex 3 subunit sigma 2)
- ZNF787 (zinc finger protein 787)
- COPZ2 (coat protein complex I subunit zeta 2)
- ZNHIT3 (zinc finger HIT-type containing 3)
- FOXM1 (forkhead box M1)
- ZSCAN16 (zinc finger and SCAN domain containing 16)
- ATP8B2 (ATPase phospholipid transporting 8B2)
- CREBBP (CREB binding lysine acetyltransferase)
- ZXDB (zinc finger X-linked duplicated B)
- COL4A3 (collagen type IV alpha 3 chain)
- CAPN6 (calpain 6)
- ZNF79 (zinc finger protein 79)
- OXCT1 (3-oxoacid CoA-transferase 1)
- ZSCAN12 (zinc finger and SCAN domain containing 12)
- ZZEF1 (zinc finger ZZ-type and EF-hand domain containing 1)
- BBS4 (Bardet-Biedl syndrome 4)
- RECK (reversion inducing cysteine rich protein with kazal motifs)
- ZNHIT6 (zinc finger HIT-type containing 6)
- CCZ1 (CCZ1 vacuolar protein trafficking and biogenesis associated)
- FKBP14 (FKBP prolyl isomerase 14)
- FERMT2 (FERM domain containing kindlin 2)
- GGA2 (golgi associated, gamma adaptin ear containing, ARF binding protein 2)
- CCT8L2 (chaperonin containing TCP1 subunit 8 like 2)
- ASB1 (ankyrin repeat and SOCS box containing 1)
- ARID4A (AT-rich interaction domain 4A)

Set: CPC006 A673 6H-menadione-10.0
